Organism: Homo sapiens
Source: Enrichr library LINCS L1000 Chem Pert
Set type: genes differentially expressed after treatment with a drug or compound
Resource: https://clue.io/

Up-regulated or higher (18):
ARPC2, ISOC1, EI24, PAK4, MIF, CDK5RAP3, DUSP3, PROM1, CASP2, TMCO1, EIF2B3, AURKA, SPAG4, GNA15, CYP39A1, PLS1, EHMT1, ALG12

Down-regulated or lower (5):
BRCA2, BNIP3, PTPRJ, CYP51A1, PRG4

Gene set: CPC020 VCAP 6H-BRD-K90864987-10.0
